# GSE93309_5_v_4_prmt1_mouse

Organism: Mus musculus (genes given as human orthologs)
Source: Harmonizome dataset RummaGEO Gene Perturbation Signatures
Set type: gene perturbation
Association: gene-gene perturbation associations by differential expression of genes across RNA-seq samples from NCBI GEO
Measurement: gene expression by RNA-seq

heavy control strain mix background osteosarcoma age post natal day 299 wild type cells vs total prmt1 ko strain mix background osteosarcoma age post natal day 299 / cells (RummaGEO, )

Increased expression (362):
AEBP1, GEMIN7, ROM1, LYNX1, CCNY, RP9, MZT1, SLC37A3, TMEM229B, GNG7, TBC1D20, PTP4A3, LYRM9, TMSB10, PRKDC, CCM2, RUNDC3A, AMT, CNIH2, CDC26, ENTPD5, C15orf61, RPL12, VAMP5, VCF1,
RBX1, H2AZ2, PHC1, RNF10, CHCHD1, SLC27A1, SON, UQCC3, SEM1, BOLA2B, GNA12, MRPS21, NUDT3, POLR2M, ANGPT2, USP50, IMMP1L, GON7, TMEM222, COX17, TXNDC17, TMEM250, ATP5ME, MAP1B, SWSAP1,
CRIP2, CHURC1, PKIA, TRNP1, OST4, PAPOLA, SUMO2, MANBAL, CREG1, ZDHHC2, FTL, CHD1, BOD1, RPS20, USP21, TRIAP1, USB1, MAP1LC3B, SVBP, RPP21, CRLS1, TCTA, CABLES2, TMEM72, REP15,
LAMTOR5, MRPL42, ABCB9, TMEM192, CDK16, SNAPIN, MARCHF2, NKTR, UQCR11, ATP5MK, HDDC3, GPX4, PHPT1, ATF3, XDH, ABHD17A, FLT4, CHST1, MYOM2, GNG10, RAB28, TOMM5, CENPE, STK11, PRELID1,
WDR70, ATP5F1E, LRRC28, ISCA2, DPM3, LAMTOR1, CALR3, CTXN1, BCL2L11, IQCN, FBXW2, CCAR1, HMGN1, TMEM276, PKIG, C19orf53, FDX2, AMZ2, TSPAN32, JADE2, CDKN1A, ENTR1, PPP1R15A, CDK2AP2, AOX1,
UQCR10, NKX3-1, IFNGR2, HMGN2, CARD19, ST6GALNAC6, NDUFC1, NWD1, RPS29, UBL5, AGPAT2, DMPK, GTF2A2, RPL38, UBTD1, GM2A, MRGBP, ZFHX3, FIS1, TPP2, RPLP1, POLR2L, LSM5, TMSB4X, CCDC24,
TMA7, PEX11A, BBLN, PBXIP1, LIMD2, RND2, POLR2F, KMT2A, WBP1L, DYNLL1, ELOF1, ATP6V1F, CADM4, POLR1D, TIMM8B, UBL3, CRIPT, VCF2, HSBP1, BTG1, C22orf39, CKS1B, SPEG, AHNAK2, PARP6,
SLC25A37, RPL39, ISCA1, SMIM30, BRI3, EPHX3, COPS9, FAM149B1, BORCS8, SLC25A39, PFDN1, PPDPF, ATAD2, KLF4, RFNG, ANAPC5, RPS26, COX6C, TUSC2, CIAO2B, CEP192, SLPI, TMEM234, KRT17, HIGD1A,
REEP3, H1-2, ATOX1, CHIC2, S100A3, TMEM60, ANKRD40, ABCC5, VAMP8, SNRNP25, ZBTB4, NAA38, CACNG7, STMP1, DPM2, GAS2L3, EGLN1, H2AC25, GATAD1, GATC, GPX1, SELENOH, RNF7, STK40, MTLN,
UBXN2A, UQCC2, TIMM10B, CELA1, SERF2, HELZ2, KNTC1, PHLDB2, ANPEP, TSPAN17, LSM3, MIEN1, TOMM40L, EIF2AK2, AIDA, SRP14, NAA60, SELENOW, SMDT1, NBDY, CSTB, ZBTB11, ANAPC16, RPS14, RNF166,
KDM5A, BAZ2B, METTL9, GRAMD2B, UQCRH, PLEKHA3, NDUFB1, SH3BGRL3, LRRC51, COMMD6, BRK1, MRGPRE, ATP6V0E1, DNAL4, MBD2, NDUFAF8, TMEM243, CCNYL1, MRPL33, RPS21, SMIM11, ELFN1, CHD8, ATP6V1G2, RLF,
EEIG1, TMEM134, SMIM14, COX7C, ARL5C, ATP5MJ, SAV1, LSM7, NATD1, ZNRF2, PPP1R14B, LAMTOR4, MARCHF8, HTRA3, CELF4, MORN4, ARTN, DPH3, KCNN1, AOPEP, RNF213, SELENOF, TOMM7, ATP6V1G1, ATG12,
COX6A1, ARLN, LIN52, MAP1LC3A, RPS27L, USP9X, SMCO4, BOLA3, MXRA7, TOP2A, RHOU, S100A16, ANKRD11, CSNK1G2, SMIM12, MEIS3, RPS28, MOSMO, ATMIN, COX7A2, IRAK2, ETFRF1, PLA2G2E, CDPF1, RPL41,
CENPB, ABHD8, ATF4, INSYN1, TOMM6, STAR, TMEM258, PABPC1, MICOS10, STON2, SSNA1, GNG5, IDNK, SYNE1, EMC6, ARL2BP, HIPK2, WBP1, FTH1, SGO2, BAG1, SSBP4, TMEM167A, RYK, EVL,
MED28, METRN, KGD4, NDUFA7, ROMO1, VTI1B, KIAA1191, POLE4, UBALD2, CIAO2A, TPD52, SNF8

Decreased expression (537):
CORO1B, WDR13, YARS1, TUBE1, RBM45, RUVBL2, HNRNPL, IFT43, DCAKD, DOK1, ARFGAP3, RRAD, PYCR2, ILK, LRPAP1, PPIC, TRAF5, TBC1D2B, PSMD4, MEX3A, ACTR10, BCL2, HOXB7, POFUT4, FKBP5,
METTL8, TBCB, MDH1, MIPEP, NAXD, DNAAF10, QSOX1, PRODH, RFC3, ADA, ECHDC3, EIF3K, NMRAL1, MAEA, MRPL19, HAUS4, NDUFS2, HARS2, FKBP9, UQCRFS1, RXRB, TXNRD2, SPART, S1PR1, CAVIN1,
HADH, DTWD1, KLC2, EIF2B2, NTMT1, DERA, CIAO3, SH3PXD2B, ADPGK, WDR53, BCKDHB, FABP5, HDAC1, DCTN2, NUP42, STX12, NPRL3, DCAF7, TTI2, TRIM3, XRCC1, NOAZFP, SPG7, COQ3, DNAJB11,
SURF4, NRBP1, HEY2, PKMYT1, CNN3, SNX12, ITPKB, G6PC3, GPR108, TAF6L, VIPAS39, PRCC, PRPSAP1, EEF1D, ACADS, SNTA1, C10orf88, MACROH2A2, SCRN2, ZBTB5, TNFRSF10B, TSPYL1, SKIC8, VPS51, CLIC4,
HDAC10, COX18, RCN1, TOX4, MDH2, HOXB4, AK2, SDE2, YDJC, COPS4, TRA2A, PARVA, PDHB, CRLF3, ACTL6A, SRSF3, YWHAE, KLHL12, YIF1B, GADD45GIP1, NUDT22, PLEKHG2, GCAT, GMDS, FAM185A,
ANKRD46, PDHX, EXOSC7, ATP6V1E1, PSMD10, STC2, HNRNPA0, STX18, COASY, TENT5C, RPL15, HDAC8, EPDR1, RGS4, GABPB1, DCPS, NPR2, HNRNPD, PBK, C1QBP, NCSTN, DDX51, SMARCB1, YARS2, SPC24,
RPRD1B, QSOX2, MGMT, TEX30, UBA5, TRIP10, ENTPD6, ARPIN, TRMT2A, PSMA3, HEBP1, PRMT3, GRB2, AIMP1, CTTN, GALK2, DHDDS, SERPINH1, GALE, TADA3, GMPR2, GINS1, RPL3, IFT27, HACD3,
COPS6, SMYD3, C1QTNF3, CC2D1B, NDUFA9, WRAP73, AGFG2, FBXL17, KDELR2, MRPS5, SEPTIN5, ARSB, APMAP, ACTA2, CBR4, GTF2F2, CCDC117, SRPRA, SLBP, RBMS2, PACC1, PELO, TRIM35, PSMD7, DAZAP1,
RRAGA, BAMBI, SRSF6, RPS27A, PRPF19, ACAD8, PQBP1, CSTF2, TYSND1, ATP6V0D1, PSMC5, ADPRH, HSPA14, SRSF1, CAMLG, SLC25A4, ANP32E, SNAPC3, GOT1, HIBADH, NSFL1C, LNX2, PSMD6, PERP, TOE1,
TBC1D9B, OCIAD1, EIF3F, SARAF, SRSF2, FSCN1, FBXL6, ANXA5, GMPPB, GLB1, ARF4, MYADM, UCKL1, TSEN34, GEMIN2, HMGB2, RAVER1, COLGALT1, SERTAD4, RAE1, ASPSCR1, PDSS2, ANO10, COPE, EIF4A1,
DHRS1, NIF3L1, YWHAQ, RPP40, PCDHGC3, RPL7, DECR1, SNRPA, PIGU, SLC45A4, SH3BP5, UBFD1, VDAC3, EIF4A3, RDH10, VASN, PSEN1, PSMA1, SH3BP1, RAC1, FSAF1, TBCCD1, NFIX, RNASEH2A, ECH1,
NDRG3, BAG5, H6PD, CCDC61, LENG1, CHMP5, DUS2, COQ6, MAPK14, TMEM33, ACAT1, UBR7, KLHL42, TADA1, RFC4, HMGCL, ANXA4, NUP37, TPI1, LYPLAL1, TFAP4, MRPL15, MICU1, DEPDC1B, FBL,
BUB3, GTF2H4, NUP62, TUBGCP2, LOXL1, ACSF3, RNF121, EN1, FECH, SCFD2, PCMT1, PPME1, HMGB3, DAPP1, PRDX4, WDR41, CHAF1B, THOC6, MVB12A, ZC4H2, DNAJC8, PPP6C, ARF3, CNN2, GTF2E2,
ANP32B, KLHL27, MRPS9, ITPKC, MOGS, ADK, MTA3, DNAJA3, MND1, WDR24, DVL3, SCCPDH, MCAT, SEC11A, MMACHC, CDC42, PEX6, ALDH7A1, SRSF7, TUBB2A, MTA1, SNX1, C21orf91, NAPA, GPAA1,
ZIC1, CDH3, UFD1, TUBG1, NELFCD, SIX1, CITED2, PHAX, CDK7, PGAM1, CDC16, WRAP53, IMPA1, AAMP, GARS1, CATSPER3, WWOX, CDK1, L3HYPDH, OPN3, FAAP100, ZC3HC1, CLYBL, PHF7, PSMB1,
YWHAG, MCTS1, PCBP1, GPS2, TXNL1, NEURL2, DIMT1, PCNA, CDK5RAP3, LARP1B, MON1B, HSPBAP1, MMADHC, ADH5, MLYCD, FTO, PRCP, EIF2D, DRG1, EXOC7, QTGAL, TMEM119, DYM, CENPT, CALR,
AP2M1, PPP2CA, CENPP, MAP2K1, RPL10, PSMG2, AMACR, ROGDI, RAD51, EDN1, AGA, FHL1, RWDD2B, SP8, SLC25A17, CFL2, CCDC51, RAD23B, RFTN2, DAP3, CDK10, APEX1, ITFG2, APIP, KPTN,
SH3BP4, ELAVL1, PEX19, RAB11FIP3, SERBP1, AARSD1, PRKACA, APTX, PSMG1, MPST, DBNL, PPA2, TGFB3, SNRPB2, TMEM43, NUDCD2, PAK1IP1, PGBD5, TDG, ALAD, ZYX, ACBD6, INTS11, MRPL3, SEC13,
VARS2, IDH2, MRPL38, CPE, PDK3, SUCLG1, SPAG7, PSAT1, MORF4L2, EEF1B2, TAF6, UFSP1, PRRC1, BTRC, TBC1D25, CCS, SRL, RPL8, FKBP4, TRUB1, SAP30BP, FBH1, NUDC, COG2, PDIA6,
AVPR1A, PUF60, LRRC42, SRPX2, PTOV1, GLIS1, TPRN, MRM2, PECR, CR1L, HDHD3, HMGB1, CAMKMT, ETFB, DIP2A, NPRL2, ALDH16A1, NDUFS8, ZER1, AP1M1, KEAP1, SDC4, GMPPA, DNAJC24, DNAJC17,
NUP43, GRHPR, KCTD10, ERP29, ZNF830, CCNB2, MRI1, GLOD4, P4HB, IGFBP7, PSME3IP1, RSU1, LZTR1, LANCL1, HNRNPAB, NCK2, GTF2B, KAT2A, UROD, SIN3B, GPKOW, MRPL24, MPPE1, MECR, PRKAR1A,
NCKIPSD, ACOT9, TPM4, PFDN6, NAA10, PLIN3, PDCD2L, MRPS30, HMOX2, NANS, SEPHS1, NHLRC2

Study: GSE93309
Link: https://rummageo.com/term-search?q=GSE93309
